# Cell-essential genes in NCI-H3118

Organism: Homo sapiens
Source: BioGRID ORCS
Library: Human CRISPR Library v.1.1 (CRISPRn, knockout, Cas9)
Format: Pool, negative selection
Genes scored: 17995
Analysis: BAGEL
Hit criterion: Score.1 (Bayes Factor) > 0.0
Study: Behan FM (2019), PMID 30971826

Genes with a Scaled Bayesian Factor (BF) greater than 0 were identified as fitness genes (hits) for this cell line in this CRISPR screen. The modified BAGEL analysis computed gene-level BFs by the sgRNAs by averaging them instead of summing them. A 5% FDR threshold was used.

Hits (1619):
HAUS4, WDR33, VPS28, VPS25, VCP, UBL5, UBA52, U2AF1, TUBB, TOP2A, THOC2, SRP54, SRP19, SOD1, SNRPG, SNRPE, SNRPD3, SNRPA1, SMU1, SF3B5, SF3A3, SF1, SCFD1, SART3, SARS1,
SACM1L, RRM1, RPSA, RPS8, RPS7, RPS4X, RPS3, RPS28, RPS27A, RPS20, RPS19, RPS16, RPS15A, RPS15, RPS11, RPL5, RPL37A, RPL34, RPL32, RPL31, RPL3, RPL23, RPL18A, RPL15, RPL11,
RPA3, RGPD6, RCC1, RBM39, RAN, RACGAP1, PSMB3, PSMA6, PSMA3, PRPF38A, PRPF19, PPIA, POLR3B, POLR2K, POLR2D, POLR2B, POLR2A, POLD1, PLK1, PHF5A, PHB2, PHB1, NUTF2, NUF2, SNU13,
NEDD1, NCBP2, NCBP1, MED6, MED31, MCL1, KIF18A, KIF11, ISCU, INTS6, IARS1, H2BC15, H2BC7, H2BC3, GTF2E2, GINS2, FAU, FAM86B1, EIF4A3, EIF1AX, EIF1, DYNLRB1, DTL, DHDDS, DARS1,
DAD1, INTS11, CKAP5, CHEK1, CDC27, CDC16, BCL2L2-PABPN1, BANF1, ATP6V1E1, ARL2, ALG2, ALG1L1P, ALG1, ABCE1, IGBP1, CHMP4B, UBE2I, SNRPB2, CDK9, CPSF3, SBDS, FBXO5, EGFR, POLR2L, DEFB4A,
ATP6V1B2, GPN1, GTF2B, CARS1, PSMA2, DDX47, SF3B6, SNRPF, RTF2, GINS4, SRSF3, FBXW11, ATP6V1C1, RPS12, AURKB, RPL30, PPIAL4G, DHX15, GGPS1, RPL7, RPS14, PRMT1, PCNA, NAA50, GINS1,
CWC22, PSMA1, COPZ1, CRKL, TINF2, RUVBL2, HAUS7, LSM5, RPL13, ACTR10, COPB2, RPS23, CCNK, BRF2, GRB2, NELFCD, SNRNP27, RPL13A, EIF3F, SF3B3, PPP2CA, PRMT5, PAFAH1B1, NSF, EFTUD2,
RPL19, CDT1, SLU7, LSM7, PHAX, PRPF8, PPP1R7, RPL26, ERH, RPL27A, TBCD, H2AC14, NOP58, CSE1L, MAD2L1, AARS1, LSM2, MDN1, VIRMA, XAB2, KIN, COPB1, ESPL1, SPC25, PPP1R12A,
GNL3, DYNC1I2, DHX36, HSPA9, MED11, MED14, CDC37, MED20, GSPT1, HMGCS1, UPF2, ACTL6A, PSMC6, TBC1D3F, DNAJC9, VARS1, SNRPD1, YPEL5, MCM7, EIF3I, RRN3, DTYMK, EPRS1, TUBGCP4, DDX20,
DCTN6, RPL36, MED29, SRBD1, PSMB4, ANAPC1, PABPN1, RBMX, RPS5, KANSL2, ECD, SUPT5H, ACTR2, EIF3D, RNF20, TUBA1B, BUB3, WDR82, PRELID3B, WDR77, KIF23, ZBTB35, RPS21, BUD31, TRNT1,
SAE1, PSMA7, HAUS6, PSMD6, SUPT6H, WDR26, PRELID1, PFDN1, SSU72, RABGGTA, NUBP1, CRNKL1, RPL38, PSMC4, PSMA5, ATP6V0D1, CLP1, CTCF, MARS1, SEC61A1, SPOUT1, SRSF2, POLR3F, NEDD8, USP39,
RPL21, CDK6, HAUS1, BIRC5, PRPF38B, NUP155, TSG101, NARS1, CENPM, STX18, CTDP1, MED27, CSNK1A1, DONSON, TUBG1, POLR2E, RPLP1, PUF60, CCND1, POP1, TRAPPC3, YBX1, HEATR1, EIF2B2, UXT,
RARS1, SAP30BP, FKBP1A, TONSL, SRSF7, BRIX1, ALYREF, POLR2C, WDR43, THOC5, MAK16, POLR1F, RPA1, HNRNPL, PSMB5, UTP6, PNN, CCT8, UBE2H, TARS1, EIF3A, SMC1A, CIAO3, PRPF4, PPP2R3C,
EIF4A1, SPC24, H2BC4, POLR2G, SUPT16H, SPDL1, ERCC3, NUP160, NUP85, HCFC1, DDX3X, GPKOW, ATP6V0C, TOMM22, BRF1, RPS18, POLR3A, PSMC1, PCBP1, PTPN11, STT3A, ANAPC10, LTO1, GEMIN5, SDAD1,
DIMT1, UBTF, CCT3, TAF6, CDK1, RPP38, POLR1C, RPL12, FARSB, WDR70, MED30, SNRNP25, POLR2H, HAUS5, NRF1, GTPBP4, CHMP2A, YARS1, RBM14, GTF3C5, SNRNP200, DDB1, WDR75, MCM2, RFC5,
DDOST, QARS1, RPL6, PSMC3, SMC4, INCENP, TSR2, RPA2, ORC6, MED4, MCM5, GOSR2, RPL10A, ATP6V1A, SRSF1, ZNHIT2, MFAP1, PPIL2, PSMA4, DDX54, SNAPC4, NAPA, LSM3, MED18, RPL17,
EIF3CL, TCP1, IGF1R, RPN1, INTS2, KAT8, SMC6, TOP3A, CDC26, LARS1, TRMT112, NPIPA5, LSM4, ARPC4, CDC23, RPL8, THOC7, ABCB7, PSMD12, UBA1, RANGAP1, DUT, POLR2F, MASTL, MEPCE,
YY1, PRIM1, RAE1, KARS1, TARDBP, NIFK, SUPT4H1, ANAPC4, TTC27, USP5, INTS8, RBM17, NUP88, EEF2, AFG3L2, NAT10, TPR, MPHOSPH10, EIF3B, SNRPD2, PCF11, GTF2E1, RIOK1, RRP9, ATR,
AK6, RPAP1, PCBP2, VBP1, SETD1A, RPS13, ELAC2, MED28, CCT7, EIF3E, EIF2B4, LONP1, RBX1, CDC7, INTS9, MAT2A, PSMB7, TOP1, TBL3, ACTB, AK2, MTREX, TRAPPC1, TUT1, CDC123,
RBBP6, EIF2S3, USP7, NVL, NKAP, GET1, NOP14, RPF2, SF3B4, RPAP2, TICRR, URI1, PRC1, LTV1, THAP1, PRPF40A, RAC1, ZBTB17, LCE1E, MIB1, CDC45, COPA, SRRT, RAB7A, RBBP4,
PNO1, STRAP, HSPE1, CDK7, MAEA, INTS12, RBBP5, BCAS2, CENPN, PKMYT1, NELFE, PFDN2, RNGTT, TRAPPC8, TAF1B, CENPC, USPL1, MCM6, RBM25, NGDN, RPL23A, SEC61G, RPL7L1, ATRIP, PGGT1B,
VPS37A, TUBGCP3, PMF1, RPLP0, CHAF1B, NUS1, EIF1AD, PFDN6, UTP15, RRM2, SPCS3, THOC1, TMED10, ANAPC5, SYMPK, NUP93, GMPPB, NUDT21, NRDE2, SF3A2, RASA4, RPS6, RCL1, TFIP11, YJU2,
PPP1CB, ETF1, PSMB2, DDX10, MTBP, KRTAP5-10, TAF1A, TFDP1, GTF2A2, TXNL4A, SF3A1, RUVBL1, RNMT, FARSA, WARS1, PSMD14, EXOSC3, RPS9, RRP1, RPS2, NOL10, RRS1, CHAF1A, SNAPC2, BNIP1,
CIAO1, INTS5, ABT1, SDE2, FAM32A, KPNB1, CCT6A, CXXC1, UBA2, HIRA, RMI1, GTF3C4, UPF1, CIAPIN1, CTR9, SHOC2, ANAPC2, SF3B2, GTF3C1, TNPO3, PES1, PAM16, POLR3C, TBCB, RPL18,
SNW1, CDC5L, COPE, EIF2B3, ILK, FBL, GARS1, EXOSC9, MED10, DDX18, NOP16, POTEG, NCAPH, BYSL, MZT1, ASH2L, SNRNP70, CSTF3, WDR12, CLTC, ZPR1, ELP3, ATP6V1G1, UBAP1, RNF113A,
RIOK2, TGFBR1, POTEM, TOPBP1, NUP133, ILF2, SRP68, HNRNPK, NELFB, PSMD2, PWP1, ZNF830, ALG11, NUP62, CDC20, SRP9, DYNC1H1, RPL14, PTTG1, UROD, NFYA, THOC3, RPL4, NOP9, GET3,
SSRP1, RFC1, RPF1, SMG5, EIF2S1, GPS1, H2BC9, POLE2, ATP6V1D, TIMELESS, RPL37, HAUS2, SMC3, POC1B-GALNT4, SHC1, U2AF2, NOPCHAP1, EIF4E, DHX16, HAUS3, ZCCHC9, TIMM23, RABGGTB, DKC1, RPL36A,
SSB, ARCN1, PPIL4, TGS1, RPN2, POLR3E, CHMP6, PWP2, SKIC8, RPL35A, DPY30, PDRG1, BET1, MVK, ICE1, RPL10, WEE1, NIP7, RPL35, NCAPG, KEAP1, EIF3C, DCTN3, RANBP2, TRAPPC2,
SEC13, POLA2, SON, POLR2I, SKP1, EXOSC7, TUBA1C, BRD4, RRP7A, DHX37, EXTL3, INTS3, MYC, HNRNPC, PSMG4, DHFR, TANGO6, GRPEL1, EXOSC6, BUD23, DNAJA3, POLE, POMP, NSL1, RFT1,
PRAMEF6, DSN1, TOMM40, POLR3H, ISY1, PMF1-BGLAP, NOL6, INO80, MCM3, SRCAP, RPP14, TUBB4B, SMARCA5, WDR36, RACK1, EIF5, SNAPC5, ZNF407, WDR3, SPRTN, TTK, UFD1, XRCC5, NMD3, E4F1,
SAP18, IPO13, CINP, NUP205, NAA38, SMC5, CCDC59, HINFP, WTAP, SMNDC1, POTEI, ELP1, NOL11, YKT6, ATP6V1H, PDCD7, RBM19, PRPF6, HAUS8, CPSF2, POLA1, TPRKB, CHERP, DCTN5, EP400,
HSP90B1, SLC35B1, RPL27, CDC6, PSMD3, SNAPC3, BUB1, FCF1, POLR1B, AHCTF1, CENPL, SMG1, CENPW, EBNA1BP2, SNX6, HTATSF1, TAF10, H2AC16, NPAT, CDK11A, DDX49, RFC3, SRP72, ARMC7, TAF12,
UTP4, COPS5, DBR1, POLR3K, AQR, GTF3C2, GPN2, UTP20, DCTN2, PLRG1, NFYC, YAE1, CDC73, ZC3H8, HNRNPM, ILF3, PSMD13, UBB, NDC80, GEMIN8, COPS2, TTC1, DMAP1, GTF2H2C, RPS10,
PSMD7, SMARCE1, ELL, TUBGCP2, GTF2F1, GBF1, OSGEP, RFC4, DDX6, PMPCA, ALG5, TRIM49D1, LCE1A, SUDS3, RBBP8, H2AC15, YRDC, IPO11, DHX8, CCDC86, CAPZB, KCMF1, KANSL1, PSENEN, FNTA,
MED21, ARGLU1, RSL1D1, SNAPC1, IMP4, PFDN5, RFC2, EIF3M, ZNG1C, LSM6, CMPK1, MCRS1, PISD, SFPQ, SEH1L, DNAJC17, PREB, SYF2, UTP25, MAX, POLD3, DNTTIP2, MED19, INTS1, SENP6,
USP37, NUP107, POP7, TRAPPC11, ERCC2, TXN, GTF3C3, DGCR8, LSM11, TM9SF2, SKA1, TUBGCP6, ABCF1, SMARCB1, YTHDC1, VPS29, MMS22L, PLK4, ATP6V0B, PSMD1, TRAPPC5, RNPS1, NAPG, ORC1, NPLOC4,
RUNX3, NOL8, CNOT1, OSBP, RPS24, NFYB, NAA20, EXOSC2, TIPIN, DPAGT1, SART1, NOL7, EIF2B5, CLSPN, CCNH, TIMM44, PRPF18, EXOSC4, NUP214, AKIRIN2, SNF8, CHORDC1, RBMX2, WDR25, XRCC6,
HSPA5, HMGCR, ATXN10, HGS, SEM1, NUMA1, LIMS4, NUP43, COPS8, PGAM4, CCT5, GTF3A, ACIN1, EIF3J, FSAF1, NLE1, BANP, BUD13, VCX2, MRPL34, PRPF3, RRP36, ZNHIT6, ZNF335, 729574,
EIF5A, H2BC6, GEMIN4, MCM4, TSLIG1, UTP11, MED17, FAAP24, ATP6V1F, SNRNP35, RRP12, ZMAT2, BMS1, CHCHD4, RMP64, LYRM4, MED24, WDR5, PPP1R11, GEMIN7, ATP2A2, ZNG1A, SPCS2, DENR, HJURP,
SMAD7, MAU2, TRRAP, NSMCE2, TBCA, H2BC13, PTK2, DNAJC8, U2SURP, RHEB, GTF2A1, LEMD2, EIF2S2, CENPI, TP53RK, OSTC, POP5, PPP1CA, EIF6, NSA2, ANKLE2, CDC40, PIK3R4, CENPA, H2AC6,
NAA15, ADSL, FDX2, SOS1, SAMM50, MIS18BP1, EEF1G, CRCP, COPS6, NSMCE3, POLR1A, RPAP3, KRR1, TP63, NDUFB3, RBPJ, NUP153, HNRNPH1, ANLN, TOMM20, WAC, CAMLG, ZC3H13, ELP4, GAREM1,
CACTIN, GABPA, SGO1, DROSHA, VPS13D, NOB1, UTP18, KRTAP4-11, PIK3CA, PYROXD1, MPRIP, ECT2, NUDC, RAPGEF1, RPP40, LAS1L, PRAC1, KRTAP5-6, GPX4, MCM3AP, ZNF574, RHOQ, BLM, ING3, GTF2F2,
BOP1, CFAP298, EXT2, WDR18, CERS5, RBM8A, TAF7, GINS3, ISG20L2, PDCD11, TAF2, AP1S2, SETD1B, PAF1, MED26, LRRC1, NUP98, GAB1, TAF1C, PRCC, EGR2, SKA2, TXNRD1, SRPRA, NACA,
SNRPB, SLC25A3, LCE1F, CPSF1, DHFR2, FECH, DPH3, RBM42, GLE1, TSC1, SVBP, USP10, LCE2A, CETN3, MED16, ITGAV, MRPL45, RPLP2, NOP10, GUK1, CLNS1A, SRPRB, H2BC8, PSMG3, CIAO2B,
MGAT1, RRP15, BACC1, RAD51, TFAM, PAK1IP1, PALM2AKAP2, KAT7, SEC61B, SEC63, NUDT4, GNL2, RAMAC, DDX52, RNPC3, DDX41, TSC2, ANAPC11, ALG13, ESS2, DDX24, TELO2, H2AB1, SSR2, LARP7,
DHX33, ELP5, TTI2, CPSF6, SLC35A1, RTF1, BDP1, SMC2, KIF25, MRPS31, ESF1, H2BC11, COG3, PNPT1, KRTAP4-2, ZWINT, PC, NBAS, RLIM, PCID2, NOM1, CCDC174, NOC2L, BRD1, ATP6AP1,
TEX10, NAA25, RPL22, NCKAP1, PRDM10, SBNO1, PAPPA, INTS7, CMTR1, TUBGCP5, LIN9, UBR4, IK, TSR1, CCT4, MAP1LC3B, LRRC37A3, LCE2C, PRB1, PSMB6, NCAPD3, SNRNP48, HSCB, SS18L2, NDE1,
PAXBP1, ARMC5, KRTAP5-11, TMEM165, LCE2D, LIMS1, DDX46, SKAP2, POP4, NUCLEOLIN, NCAPD2, H2AC17, BNIP3, CBFB, PDZD9, DDX23, DDX27, VMA21, XPO5, SPTLC2, PRKRIP1, FIP1L1, HARS1, URM1, GGNBP2,
ATP6AP2, NELFA, RAF1, DOLK, ERVW-1, EXOSC8, DEFB129, POLD2, KRTAP4-8, KDM2A, GFER, HSPA8, H3-4, SHQ1, BRD8, RNF40, TRAIP, HNRNPU, ELOC, POU2F1, CENPH, ZC3H18, DDX39B, LCE3D, RPRD1B,
BOD1L1, EXT1, CTNNBL1, VMA22, UBC, RAB10, PPA1, LSG1, MCM10, EXOSC5, ODF2L, NUBP2, KAT5, ZNF732, POLR3D, NIPBL, UTP14A, ELP2, GTF2H1, COX19, PLS3, HMGB1, CIT, H3-3B, RPP21,
HAPSTR1, COX7B, ADNP, HMGN2, CCNC, RPL28, EXOC4, ARF4, CNTNAP3B, MAGOH, MCTS1, MED7, THG1L, PTTG2, ALG14, PPP1R10, SLC39A7, KANSL3, ADSS2, NUP54, ZFP36L1, SLBP, TAF8, ACTR3, CDC42,
AAMP, EEF1B2, MED15, NASP, MIS12, INTS15, DR1, MARK2, SASS6, EXOSC1, PARP11, NHP2, KLF5, ZNF148, NFS1, PRP4K, NOC4L, TMEM167A, MAGED4, ASCC3, LIN52, CENPT, PKM, HSPA13, FCGR1BP,
NOL9, BCAR1, SEC16A, SNRNP40, MAGED4B, POT1, APH1A, YJU2B, PSMB1, CNOT10, KRTAP19-6, EFR3A, DUXA, MRTO4, IMMT, FBXL3, MED9, EIF4G1, MIS18A, H2BC12, RPS25, TIMM10, KIF14, HIGD1C, IFT88,
CSDE1, CCDC38, DDX56, H3C13, GTF2H4, AATF, NCK1, DIAPH1, MED1, UBE2N, MOB4, OLA1, ALG8, CCT2, NOP56, GAK, PFN1, CHMP7, UFC1, LIMS3, HBS1L, KRTAP5-1, CCNA2, NOL12, GLMN,
DSCR4, ANXA10, TRIAP1, CRLS1, PPP1R2, BOLA3, BUB1B, ADCK2, TSEN54, B3GALNT1, ALOX5, PTMS, IFITM3, POLR1D, PDAP1, COMMD2, KNL1, H2AJ, TGFBR2, ADAM10, HUS1, TUBG2, TNFSF13, RINT1, ZMAT5,
ACLY, KCNJ9, INTS4, TAF5, MARCHF5, NCKAP5L, MEIS1, MAST2, PPP1R15B, EXOC3, VPS26A, OIP5, ADAM21, NAA10, TBCC, C6orf62, OTUB1, GEMIN6, CTDNEP1, ABCB4, SCGB1C1, VPS18, SOX9, AKR1B15, PPRC1,
ZRSR2, BECN1, ENAH, RTEL1, INTS10, RMI2, PIK3C3, FAR2, EIF4B, NCOA3, LAGE3, EFL1, DDX51, GAR1, GLRX5, ARL14EPL, REPS1, EIF3L, GTF2H2, VEZT, POM121C, RBM27, METTL17, EFHD2, HYDIN,
HSP90AB1, PDE1A, RRAS2, EEF1A1, DYNLL1, ZNRD2, RAD51C, CPD, MIX23, TAF4, ANKRD34B, TGIF1, OTOP1, BCCIP, SNRPC, PPP4C, OTUD6B, IQCB1, TNRC18, CPAMD8, CNOT11, GID8, GEMIN2, WDHD1, PIGC,
VPS50, HNRNPD, DNM2, RFK, PDS5A, APCS, PKN2, COG2, METRNL, ELOVL4, SAP130, NUFIP1, DELEC1, LPGAT1, EIF1AY, USP8, MCOLN3, MTF2, DAP, TMEM92, SKA3, FAAP20, VARS2, TAS2R20, ZCRB1,
NCAPH2, CSTPP1, TMA16, SPCS1, TTI1, FKBPL, ALG6, BPNT2, TMEM184C, RNASEK, DDA1, SNX17, ZNF443, CKS2, PPIL1, SULT1C3, RMP24, VCY, USP17L5, TAF1D, ORC3, CEP55, BRCA1, EHMT2, TCEAL9,
ADAT3, RNF207, UBR5, PPT2, MYO9B, BTF3, ZMYND8, PCDHB14, PAIP2, COG1, ANKRD65, RAB5A, CEP70, SMARCA4, H2BC5, GLCE, ATAD5, ZNF471, MRPS18A, DDX21, UBE2D3, SPRR2G, MAML1, RAB21, FLII,
TEX46, LAMTOR3, NDUFB6, TM2D2, NFE2L3, TAS2R10, TRIP12, TCEAL7, DNAAF10, ALG10B, SPEF2, NDUFAF6, PPP1R8, RTTN, PRR23D1, RAD21, KIF20A, ZNF559, TIMM13, HMGA1, BTAF1, TAF3, UFL1, MRPS33, SACK1D,
EIF5B, UBE2NL, CTU2, VEZF1, EDARADD, FAM220A, CYB5R4, SIGLEC11, NMI, CRCT1, MAML2, FAM204A, CEND1, KRTAP9-4, AFG2A, DENND10, ZNF501, RGS13, GLRA2, RPP30, UBA3, RBM48, ISCA2, DMRTB1, RSL24D1,
ZNF320, CYP2C9, PDGFC, RAB1A, NHERF4, HMGN4, STX4, MRPL27, MAPK1, PCYT1A, ARID2, RBBP7, SLC19A2, LMO7DN, PI4KA, TLN1, PNISR, EIF3K, TBCE, PGAM1, CYFIP1, METTL16, UBE2V1, KLRC2, RHOF,
CXorf58, PLK2, LUC7L3, CEBPZ, SSX2, CD244, CACNG2, PSTK, SEC62, COPS4, FAM133B, NDUFC2-KCTD14, HPCAL1, UQCR11, CDCA3, BMERB1, WAPL, UGT1A9, HEPN1

Cells: NCI-H3118 (Cancer Cell Line)
Setup: Timecourse, 14 Days
Phenotype: cell proliferation
